# BRD-K45503385

Organism: Homo sapiens
Source: Harmonizome dataset LINCS L1000 CMAP Chemical Perturbation Consensus Signatures
Set type: small molecule perturbation
Association: gene-small molecule associations by differential expression of gene following small molecule perturbation
Measurement: gene expression by L1000 assay

Increased expression (224):
HSP90B2P, UBL3, ITGB5, STK25, TPD52, CCR1, CBR1, ENTPD1, PEX1, MAL, CD14, BASP1, CAPN10, RAI14, SSB, FSTL1, DCT, NAMPT, CCP110, PALLD, SV2B, DOCK9, TPX2, CLDN4, CRH,
HES1, PSMD14, AGAP1, SF3B1, PIGB, GPR37, RCBTB2, FN1, SEPTIN2, CD2AP, ZC3H7A, TPM1, CENPF, PMEL, U2SURP, COPS5, IFT88, MAFB, ZFAND1, COTL1, NSUN5, SLC29A2, AKAP11, RB1, UGGT2,
MAGEA12, ZNF33B, UBXN4, ZBED4, PILRA, PDS5B, ETS2, PTEN, SERPINB8, ITGB1, TBC1D1, SHTN1, GPRC5C, CFAP74, NQO2, RPGR, TTN, SLC7A7, RSL1D1, NFE2L3, PHF11, PICALM, TBC1D12, SRGN, ACTR3B,
PLXDC1, LMO3, SDCBP, RFC3, SLC25A13, PRELID3B, SLC6A1, PPFIA2, LPP, MICU2, NELL1, PDE3B, COL4A1, SUN1, UTP18, PTPN3, SLC41A3, MTMR11, CD86, EVI2A, VPS13A, DDX18, PRDM13, NAXD, FAF1,
CRYL1, MERTK, BLTP3B, NDUFA10, COCH, MAGEC1, TYR, IMMT, CD163, PMPCB, SUCLG2, GSTM1, PRCP, EIF2S2, NINL, UNC45A, AKAP9, GABRA1, EYA2, MELK, ADSS2, UBXN2B, ELOVL2, MTPAP, TCF7L2,
SLC6A15, KATNIP, AP1AR, NDUFA5, PTPRM, TFAP2A, STXBP6, PLCB4, DNAAF5, LGI1, NCKAP1, PCLAF, CHN2, KIF5C, HMGB1, IFT81, MMP11, KRT81, SUPT20H, METTL9, APOBEC1, EPB41L2, SPANXD, APBB3, AKT3,
USPL1, ARHGEF5, TBC1D2, MS4A6A, TENM1, FGF1, NMRK1, GDF9, NLRP2, ESD, S100P, RASA1, MBNL2, PMM1, PSMB7, CEP55, STX1A, SLC25A46, SLC25A15, TMCO6, CTAGE9, MAGEA3, PTMA, OMG, GPR65,
ABHD11, TBC1D9, ZNF277, CD55, SNHG32, HOOK2, ZC3H15, GPATCH2, CD3D, YME1L1, TGFB2, ITM2B, SOX10, CLIC4, CSGALNACT1, APBA2, TCTN3, CPVL, GIMAP4, DERA, MFF, NIPBL, HHIPL2, SH2D1A, NDUFS1,
PPFIBP2, MLANA, BORA, ENOPH1, DYNC2H1, PCNP, KAZN, PARN, ACP5, CXCL8, KYNU, RPS6KA5, RIPK4, PLXNC1, HDAC2, GLO1, FOXF2, COL5A2, ABTB2, POMT1, SLC30A9, CTNNAL1, MYOC, LILRA3

Decreased expression (310):
LAMA3, IL3RA, PLCXD1, AIPL1, CRYGB, TBXA2R, KCNK10, PIWIL2, INSL5, RDH5, MAPK13, CELA2B, MAP2K5, PLA2G1B, PTHLH, STAP2, ZNF132, CBFA2T3, PKD1L1-AS1, TNFRSF13B, FLAD1, CLN8, FLT3, DENND2D, AQP8,
RNF125, TPH1, BDKRB1, MS4A12, EPO, VPS4A, PKNOX1, MAP1LC3C, SHB, MMP28, ADH1B, INKA2, CCDC71, RFWD3, AKIRIN1, CA4, HOXC5, JAM2, SERPINB13, USB1, DMRT1, OR2B2, GFM1, TDRD1, SLC6A11,
C7, PLSCR2, IL6R, MROH7, CD177, MASP1, ZSCAN9, CCNJL, CPB1, DCXR, DPM3, CLDN8, TLK2, KLK1, TPSAB1, CDK12, PNMT, SLCO4C1, CYP17A1, MNMIP1, ANKRD53, ZNF79, KCNK2, ZG16, CRYBB1,
ZNF362, ACIN1, GDAP2, PGK2, RGL1, TNFSF14, UTS2, CELA2A, PJA1, EFNB1, INPP5B, MYLK3, UBE2Q1, CYLC2, MMRN2, TTLL5, LILRB5, TASL, LY6G6C, KRT12, PI4KB, IFNAR2, HUNK, FSCN3, NDUFAF5,
POLD2, ZBTB44, ATP8B3, RUNX1, TEC, KCNJ5, PDHA2, PRTN3, ELF4, CCL2, SLC15A2, NFE2, PDGFD, SLC67A1, SRSF4, GMEB1, METTL2B, PPIP5K1, OR3A2, ZBTB3, HIF1AN, KCTD17, BRINP2, LRRC36, CSN2,
BORCS6, TBX4, C11orf21, GBA1LP, PNLIPRP2, VPS9D1, KRT9, PPP1R12B, POU3F4, GCNT4, TNXB, CST3, NARF, HOXD11, TSLIG3A, TRIM58, WDTC1, TMEM53, AIP, SLC30A10, ABHD14A, SEC14L1P1, SLC2A1, FGF20, BAG5,
ERO1B, LYRM1, VSIG10, HP, SCAMP2, C2orf42, PSKH1, USP22, ACACB, SHCBP1L, KNL1, DCAF13, SPAG7, TBC1D2B, ZNF506, DPT, CASS4, ANXA9, NOVA2, TNS1, HERC4, CRYBA4, PLLP, ST7L, CETP,
CDH9, MMP20, CELA3B, PSPH, BPNT1, TAAR5, DRICH1, SART3, TTC39A, ABHD18, SMPD1, BAHD1, GP5, SLC16A8, RBMXL2, TOP3A, BEND5, NFYC, QSOX1, PARD6A, INSL3, NME8, EXOSC7, CFD, GPS1,
AP1G1, SFPQ, XIAP, MMP15, TIMM50, P4HA1, URGCP, CERS6, EIF4A3, WDR76, NGF, CHD2, SFRP5, TRO, EIF5A2, ASIC4, TRH, SYK, EPCAM, SPIB, TMUB2, OLIG2, YY1AP1, PNPLA2, KLHL28,
AQP1, PDCL, VAV1, MIER2, CHRNB4, HHLA2, ZNF609, MYO7B, SAA3P, CCL8, TMEM115, SLC25A28, HAND2, USP5, RNF17, F8, MAT2A, ANKRD7, PPP1R2C, AAAS, CPA1, ASPSCR1, SEMA6B, VEGFD, USP46,
XRCC3, FGF3, SLC61A1, ADGRF1, SVEP1, RAB14, SLC6A2, EPHX1, BCORL1, CSNK1D, MFAP4, CNGA1, CIDEA, GJA8, PROX1, KRT3, MAGEB3, RBPJL, TAF13, SUGP1, HMBOX1, ALOXE3, DIRAS3, GPRC5D, HECTD3,
TACR1, CES1P1, SNX29P2, WIPF2, ARID3B, EXOC6B, ZNF410, INTS7, MAP2K7, KPNA1, ZNF562, CIITA, BRDT, TSPAN2, SLC25A44, AOC3, ADCYAP1R1, TUT1, SMCP, UTF1, TAOK1, ADAMTSL2, FLCN, NRBP1, ADCY10,
NR5A1, STIP1, CRHR1, C1orf56, KCNA1, CELP, MSH4, DRAM1, SLCO3A1, IST1
